# LJP006 HME1 3H-AZD-5438-0.37

Organism: Homo sapiens
Source: Enrichr library LINCS L1000 Chem Pert
Set type: genes differentially expressed after treatment with a drug or compound
Resource: https://clue.io/

Up-regulated or higher (55):
ARHGDIB IFI6 ACKR3 GRIA2 EGR1 PTGS2 CDH1 TICAM1 RBP1 TSPAN12 TPD52 PPT1 CXCL14 TIPARP BHLHE40 ALDH1A3 MAGEA6 CXCL6 IL1B LTBP3 ZNF91 ISG15 LTB NTS AREG
IGFBP2 ESR1 FOSB PLS3 KCNMA1 MYO5C CCL20 AIF1 FYB1 EREG TUBB6 GLIPR1 PSPH FOSL1 EGR3 PRKACB CPS1 TFPI2 UTP14A FOLR1 ALOX5AP LAPTM4B DUSP4 KLF10 CPM
PRAME ABAT IL1A HBEGF PRDX2

Down-regulated or lower (68):
AIM2 AKR1B10 AKR1C1 AKR1C2 AKR1C3 AURKA AURKB BAG3 CASP7 CBLB CBR3 CCNA2 CCNG2 CDC25A CDCA4 CXCL13 DDIT4 DEPP1 DKFZP586I1420 DNAJB1 DST DUSP14 EIF5 ENPP2 ETV5
FLG FOXO1 GLUL HERPUD1 HOXA5 IGHM IGKV4-1 IGL KDM3A KLHL9 KRT1 KRT14 KRT5 LTF LY6D LYPD3 MAPK6 NUP62 PKP1 PTN RAD9A RGS2 RRAGC S100A9 SCGB2A2
SERPINB3 SESN1 SIRT3 SLC5A3 SMAGP SPON2 SPP1 SQSTM1 TARP TLE4 TP63 TRIM29 TRIM68 TSC22D3 VCAN YKT6 ZFP36L2 ZMIZ1
